# TAF1

Organism: Homo sapiens
Source: Enrichr library LINCS L1000 CRISPR KO Consensus Sigs
Set type: genes differentially expressed after knockdown, knockout, mutation or overexpression of the named gene
Resource: https://maayanlab.cloud/sigcom-lincs/#/Download

Up-regulated or higher (246):
ABCC3, ABCG2, ABLIM1, ACOT9, ACSL1, ACTC1, ACTN4, ADCY7, ADGRG1, AGR2, AKAP12, AKAP13, AKR1B1, AKR1B10, AKR1C1, ALDH7A1, ANGPTL4, ANK3, ANKRD10, ANXA4, ANXA5, AOC1, APOD, APOLD1, ARL14,
ARPC1B, ASAP2, ASCL1, ASXL2, ATP1A1, ATP5MC1, ATP8A1, AVIL, B4GALT4, BAG2, BAMBI, BATF3, BCAS1, BGN, BHLHE41, BICC1, BIRC3, CALCA, CAST, CCN2, CDKN1A, CEBPZ, CH25H, CIB1, CLDN10,
CLU, CNDP2, CNR1, COG7, COXFA4L2, CPM, CPT1A, CRYAB, CTSC, CXCL14, CXCL2, CXCL5, CXCL8, CYP1B1, DAPK1, DHRS2, DIO2, DKK1, DMTF1, DNAJB6, DPYSL2, DST, EEF1A2, EGR2, EMP1,
EPHA3, EPS8, EREG, ETNK1, ETV5, FABP7, FAR2, FBP1, FCGBP, FSCN1, FXYD2, GAP43, GAREM1, GCNT3, GLDC, GLIPR1, GNA14, GOLGA8H, GOLT1B, GPI, GPR137B, GPRC5A, GPX2, HLA-DPB1, HOMER1,
HOPX, HSD17B11, HSPB8, HTATIP2, IGF1R, IGF2BP3, IKBKE, IL2RG, KCNAB2, KCNJ16, KIF5C, KRT7, KYNU, LAMA2, LHFPL2, LIF, LITAF, LPCAT1, LRP4, LY75, MAGEA1, MAGEA3, MAGEA6, ME3, MET,
MGLL, MICAL1, MT1M, MUC5B, MVP, MYBPC1, NAMPT, NCOR2, NDRG1, NELL2, NES, NOTCH2, NPAS2, NRCAM, OBSL1, OFD1, PAK1, PALLD, PAPSS2, PBX3, PCSK1N, PDE4DIP, PFKP, PHLDA2, PIR,
PKM, PLCE1, PLK1, PLPP3, PLS1, PMAIP1, PMP2, PMP22, PNMA2, PODXL, POSTN, PPFIBP2, PROM1, PRPS2, PTPRN2, PYROXD1, RAB9A, RAP1GAP2, RASSF4, RBM34, RBM47, RCAN1, RELB, RGS16, RGS4,
RNF128, RNF13, RTN2, RTN4, S100A10, S100A11, S100P, SALL1, SASH1, SAT1, SCNN1B, SCRG1, SDC4, SEL1L3, SERPINA3, SERPINB6, SERPINE1, SKAP2, SLAMF7, SLC1A1, SLC20A1, SLC38A1, SLC38A6, SLC39A8, SLC4A4,
SLC67A1, SMC1A, SMS, SOAT1, SORBS3, SPAG9, SPATA20, SPATS2L, SPINK1, SPP1, SPRED2, SPRY2, SQSTM1, STC1, STS, SULT1C2, SWAP70, SYT1, TAGLN2, TARBP1, TCIM, TGFA, TLR4, TMEM176A, TMEM176B,
TMT1A, TNFAIP2, TNFRSF21, TNNC1, TP53I3, TSPAN1, TSPAN8, TUBB2B, TYMP, UGDH, USP11, UST, VAMP8, VDAC1, VNN1, WEE1, WSB2, XYLT1, YTHDF1, ZBTB35, ZEB2

Down-regulated or lower (243):
AADAC, ACSM3, AHSP, ALAS2, ALOX5, ANP32A, APEX1, APOA1, APOB, APOM, AR, ARG2, ARID5B, BEX4, BPHL, BPI, CALD1, CALML3, CAMP, CASP2, CCDC85B, CCND2, CD200, CD36, CD40,
CDC7, CEACAM8, CELSR1, CEP70, CETN2, CKAP4, CKB, CKS2, CLC, CLCA2, CNN3, COBLL1, COL1A2, COL3A1, COL4A5, CPA3, CPS1, CRABP2, CSTA, CTSZ, CXCL10, CXCL11, CXCL12, CYP4F3, DCT,
DEFA4, DEFA5, DHCR7, DHRS1, DIPK1A, DNAJC9, E2F2, ECHDC3, EHF, EIF1AY, EIF2S3, EIF5A, ELP1, EMX2, ESR1, ESRP1, EXT1, FABP4, FADS2, FAM114A1, FBXO21, FCN1, FGFR2, FST, G0S2,
GALNT3, GALNT6, GGH, GINS1, GJA1, GNA11, GNAS, GPR161, GPR87, GPSM2, HACD1, HACD3, HAT1, HBD, HEBP2, HHEX, HIRA, HMGB2, HOXB2, IDH3B, IDI1, IFI16, IFI27, IFI6, IFITM1,
IFITM2, IFITM3, IGFBP5, IL1RN, ITGA6, ITGAE, JCHAIN, KDM5D, KIF20A, KLK10, KLK5, KLK7, KLK8, KRT13, KRT5, KRT6A, LAPTM4B, LEF1, LGR5, LOXL1, LPAR3, LPAR6, LRIG1, LSM2, LSM5,
LTB, LTF, MAGOH, MBOAT2, MCM6, MDK, MEIS1, MGAM, MKNK2, MME, MMP11, MMP8, MNDA, MOK, MPO, MS4A3, MSMO1, MTMR1, MUC16, MYB, MYH10, NDUFA7, NDUFB6, NFE2, NINL,
NMU, NPTX1, NUSAP1, NXN, OLFM4, PANK2, PCCB, PCK1, PCLAF, PCNA, PCP4, PDCD4, PDP1, PIP, PITX1, PLA2G12A, PLA2G4A, PLN, PLP2, PNMA8A, PPOX, PRDX2, PRG2, PRKAR2B, PRR15L,
PTGER3, PTGIS, PXDN, RAD23B, RAI2, RANBP1, RBM38, RBP1, RCN2, REG3A, RFC2, RGCC, RIPK4, RNASE2, RNF130, ROGDI, RPS4Y1, RPS6KA5, RRS1, S100A14, S100A8, S100A9, SCGB1D2, SCGB2A1, SCGB2A2,
SCML1, SERPINB2, SERPIND1, SH3BP4, SKP2, SLC16A1, SLC24A3, SLC25A14, SLC25A46, SMAD1, SMARCA1, SOX11, SOX17, SPARC, SPON2, SPRR1B, SRP9, SSX2IP, ST6GALNAC5, STAP1, TACSTD2, TAL1, TFR2, TLE4, TMEM123,
TMEM14B, TMEM230, TPM4, TRIB3, TRMT112, TSPAN5, TUBB, TYMS, UBE2G1, UBE2J1, VTCN1, WLS, WT1, ZFP36L1, ZFPM2, ZNF91, ZSCAN18, ZSCAN31
